Silenced gene: TMEM11
Species: Homo sapiens
Database: CM4AI KOLF21J CRISPRi Gene Perturbation Atlas, Harmonizome

Up-regulated genes (273):
A1CF ABCA8 ACER1 ACTL6B ACY3 ADAMTSL2 ADRB1 AGAP3 AGR2 AMH ANKRD63 ANXA1 AQP1 AQP7B AREG ARHGAP15 ARL6IP1 ART1 ASAH2 ASB12 ASIC4 ATP5PF B3GNT6 B3GNT8 BEST1
BPHL BRPF1 BTBD8 C17orf114 C5orf58 CA5A CACNA1I CALCA CARD6 CCDC120 CD38 CD8B CDKN2A CERS3 CES3 CHADL CIROZ CLDN10 CLEC12A CLEC4F CLXN CNTFR CPA4 CPO CRYBB3
CSAG1 CSDC2 CSRP3 CYP26B1 CYP2D6 DAPL1 DCAF12L2 DDTL DMRT1 DMTN DNASE1L3 DRC1 DRD2 DRICH1 EDEM2 EFCAB12 EFCC1 EID2B EIF1 ERICH3 ETNPPL ETV3L FAIM2 FAM174B FAM186A
FYB1 GALNT5 GBX1 GDPD3 GJC2 GNG5 GNG5B GPR26 GPR87 GPRC5A GRAPL GTF2A1L GYPB H3C14 HCAR1 HDAC2 HHLA2 HJV HMGCLL1 HRCT1 HS3ST6 IFIT2 IFNL4 IGFBP1 IL12A
IL5 IL7 ITGAM JPH1 KCNG2 KHK KIAA1755 KLK3 KLLN KMT5A LAMB3 LCN2 LKAAEAR1 LOC124901449 LOXL4 LRRC43 LRRC52 LRRC61 LRRC70 LRRD1 LURAP1L LY6H MAEL MAGEA12 MAGEA3
MAGEB17 MAPK9 MARS1 MBOAT4 MEIG1 MLH1 MLN MROH5 MRPS22 MT1A MTCH2 MTMR11 MUC1 MYEOV NAGLU NAT2 NECTIN4 NEK9 NEUROD2 NKIRAS2 NOP10 NPIPA3 NPPC NRROS NUTM2F
OR14A16 OR8A1 OR8D4 OSR2 OTOR P2RY1 PABPC4L PADI3 PADI6 PAGE4 PCDH8 PCDHA3 PCDHGA4 PDE1B PDZRN4 PEBP1 PHIP PIK3R2 PKD2L1 PKP3 PLA2G6 PLGLB2 PLK5 PNLDC1 PNLIPRP1
POU3F2 POU4F2 PPA1 PRKAG2 PRMT1 PRRX1 PRSS21 PTTG2 RAB36 RAB3C RAB40AL RABGGTA RAD23B RASL11A RASSF6 RBBP8NL RCE1 RGS11 RNF222 RPL36AL RRS1 RWDD4 SCN10A SERPINA5 SERTAD2
SERTM2 SFXN3 SGPP2 SIGLEC15 SLC22A13 SLC2A2 SLC30A10 SLC6A2 SMAGP SMCO3 SMIM22 SMPD3 SMU1 SNCAIP SOWAHA SOWAHB SOX30 SOX7 SPAM1 SPATA31H1 SPRR2A SRGN SRPK3 SSR3 SSTR1
STMND1 STRIT1 SYNE3 TAF11 TAF9B TAL1 TAS2R43 TCEA3 TCP11L2 TDRD10 TEX26 TEX46 TFG TIGIT TIMM50 TMCO1 TMEM132C TMEM179 TMIGD3 TNFRSF19 TNFRSF9 TNFSF15 TREML2 TRIM55 TRIM58
TRIM75 TSSK4 TTC16 TTC29 TTI1 TTLL3 TWIST1 UGT1A6 UQCRB VCX3A VIT VSIR VSTM2A WIPF3 XRCC5 ZAR1L ZBED3 ZIC4 ZMIZ2 ZMYND15 ZNF425 ZNF575 ZNF99
